# MAPKAPK5 knockdown 96h HCC515

Organism: Homo sapiens
Source: Enrichr library L1000 Kinase and GPCR Perturbations
Set type: genes differentially expressed after knockdown, knockout, mutation or overexpression of the named gene
Resource: https://clue.io/

Up-regulated or higher (300):
IZUMO4, NPTX2, SPG7, FBXO46, VIM, NPPA, APC2, TRMT44, PSEN2, MYO7B, BCO1, GUCY1A2, HPS6, TAOK2, FLJ20712, BAZ2A, COX10, KRTAP1-1, ZNF276, PMCHL1, FAM186A, XCR1, FBXW4P1, EXOSC1, GPX5,
ADGRV1, CPLX2, DMC1, ADAMTSL2, KRT37, CCDC134, SEC14L4, MLLT10, EDA, SIM1, RPS4X, CHRNB3, F2RL3, OR2J2, ZCWPW1, RNFT1, CRYGB, OR2W1, ADAMTS20, OR5I1, SSX7, MYBPC3, TNFSF11, GDAP2, RPS13,
PCNX2, FAM13C, NR1H4, MROH9, ZNF157, MCF2L2, RARB, RAP1GAP, CRHR1, LOC100131298, TAAR3P, AXIN1, PDX1, RPL13, ERAL1, LINC00474, RPL3, APOL2, MC2R, RIF1, TRIO, FAM174B, RFX3, HES2, GON4L,
TMEM238L, CDK5R1, PTGDR, SIX6, AAMP, GRM6, PCBP3, TRIM48, ERBB3, SNAPC4, CFAP74, LMF2, CCDC92, ADH7, ICMT, GAPDH, IL17A, MLL4, PRDM13, OR2B2, ZNF287, RPSA, FAM204A, HIF1AN, GFM1,
CAPN10, DSCR4, ADAMTS6, SNU13, CABP2, KIF25-AS1, BTRC, EEF1A1, ERICH1, LOC257152, KCNV1, DGCR8, NPVF, ZBTB40, SPIN2A, LY6G6E, FOXE1, CYLC2, IFNA2, PPIA, TAF4, MPL, RPLP1, TAP2, TAS2R9,
GPR137, MYL7, CASP9, DIAPH3, TBX6, NPY4R, WDR25, FCN2, CCDC82, LFNG, C14ORF56, FSHB, NDUFAF5, SAA3P, LDHAL6B, OVOL2, NEUROD4, SHOX, GH2, GCNT2, DNAH2, GNGT1, ITGB1, BAIAP2L2, NUDT7,
SCAND2P, CCT8L2, C5AR2, MYCNOS, CEP43, SNRNP200, SPAM1, PCSK7, SCN11A, AKAP4, GRM8, ZSWIM8, EXOC6B, IRS4, SBF1, TPT1, RPL18, GNRHR, SH3BP2, GPR135, MTUS2, ZNF821, MS4A5, NPHP1, PGK2,
GABRG3, OPRM1, FKBP6, MADD, RRAGB, LINC00588, RPL7A, PCYT1A, EMC1, GLP2R, SLC12A4, KNL1, SLC19A4P, RPS16, CDH9, EDRF1, WRNIP1, KIF25, NAT10, RPL37, HCG4B, EEF1G, ANKRD36BP2, MCF2, CALCR,
TAT, AKIRIN2-AS1, SOX2, KRTAP4-7, PCDHA2, RPL35A, KRT24, RPS27, SLC25A30, TTTY2, TRAF6, TRBC2, ATP2B3, MOS, KDM4D, ULBP1, SYCE1L, LOC100287483, RMND5B, ASIC4, SLC18A3, RPS15, FBXO22, DNAAF8, RPS19,
RPS10, CD7, HCN4, ACKR5, ADCY6, FBXW10B, JAK3, ADAM18, FCGR1A, TRPM1, SLC7A5, KIAA1654, PTPRT, POU1F1, MTMR10, EPPIN, ZNF335, VPS9D1, TP53I11, PPIP5K1, SLC9A2, TLL1, SMIM2, SETD4, BTN2A3P,
MYO15A, DIAPH2-AS1, ZFHX2, PRO2012, FLJ11292, TUBA8, RPL10, XPO7, PKDREJ, RAVER2, MYL6, ATP5MC2, ADRA1A, MTRF1L, SARDH, RBM19, POM121L9P, KCNA10, HRK, LOC400084, TGFBRAP1, LOC646934, CHRNB4, RPS28, CYP2B6,
H2BC13, ZFX, PDCD11, ATP1A3, EFCAB6, PIK3C2G, LCOR, TEX41, CYLC1, RPL21, FAM90A1, VWA8, WNT8B, CELF3, CTAGE1, MOGAT2, PDZD7, RAD21L1, SPACA1, CEP164, KLHL1, PRPS1L1, OR3A2, PLOD3, NAG18

Down-regulated or lower (300):
IL37, MAD2L1BP, CDKL5, POU3F3, STUB1, PSMD4, RAB8B, HS6ST1, H4C2, DIS3, MELTF, TACC1, PTPN14, SAP30, L2HGDH, SMIM7, BLTP3B, TRAK2, NARF, ACVR1B, TSPY1, NEMF, GRTP1, KANK3, LHX5,
H2AC13, MKRN3, HSDL2, FLOT1, HOXB2, POU3F4, AGTR2, DENND5B, TOP3A, ZHX3, FGF18, N4BP2L1, H2BC12L, KLK15, KIF15, PHF3, SEC24D, NRP2, EIF4EBP2, CEBPB, BMP8B, PRELP, GUCY2D, RAI1, KIF1C,
ST3GAL2, BNIP3L, CACNB1, TES, CCHCR1, MTR, GJA1, ZNF174, SUMO3, RUNX2, NCBP1, SMARCA4, CIRSR, EXOSC2, RAB40C, RBM34, RCAN3, ZNF16, PFKFB4, BAIAP2, PTGER1, NUBP1, KCNJ4, CBX5, LRRC75B,
NPHS1, MAPKAPK5-AS1, PPP2R5E, DENND4C, HTR7P1, CDKN2A-AS1, CERT1, UCP3, GTSE1, NAGLU, APOOL, HABP4, ZNF324B, RASA3, PARP11, COL4A1, KPLCE, ZNF442, CEP63, PTPN21, RXFP3, OCM2, ZBTB7B, H2BC9, TTLL5,
VPS53, COL13A1, DPY19L1P1, ICAM1, RASSF8, FOXN3, RECQL4, LDLR, ABI2, KCNJ9, GLRA2, PRAMEF11, DRD3, DCAF7, PTGS2, CACNA1G, RECQL5, MSR1, FOXE3, SAE1, DDR1-DT, MED20, HIC1, PPARA, CD2BP2,
ABCC9, ARR3, CFLAR, COL19A1, CPVL, ZNF79, IL36R, LRP6, MR1, PIAS2, SSTR1, ANXA2P3, H4C5, POLR2J4, PEX6, ATG12, H2AC4, CRHR2, GTF2A1, GABARAPL3, DNM1, UBE2C, NEUROG3, H2BC10, AURKA,
LZTS1, ARMC8, ZNF688, CYP19A1, MYH13, ASB7, GPATCH8, RHEB, SLC8A1, ABHD8, PKD2L1, PRKN, PRSS23, OCLM, DAB1, ZNF614, IFNAR2, H2AC15, TMEM63A, FOXN1, PTPN6, ZNF696, SGF29, LRPAP1, DOCK10,
H1-1, COPS5, GJC2, CALU, LIMK1, TAB2, OR12D2, FAM3A, ADRA1D, RFX1, ZMIZ2, GUCA1B, VPS26C, GAD2, FCGR2C, KRT8P12, PHTF2, TACR1, PPP2R5D, ELAC1, CDH8, ITGB1BP1, MTNR1A, DNASE1L2, LRRC3,
TBL1Y, LPIN2, BIRC5, HOXB8, MAPK14, RBP3, CACNA1I, MCPH1, SEL1L, IKZF4, NRF1, E2F2, PITPNA, TBX4, EVPL, FBXW2, MCM3AP-AS1, FAM149B1, PRCC, PKD2L2, RPS3A, HIP1, RAD51B, SYDE1, H3C1,
BAHD1, ELP6, MAPKAPK5, NUMB, ZNF385D, SMAD4, H3C8, LBR, H4C4, NEK2, SQSTM1, PTK2, ZIC4, UBE3A, TTC22, OR2H2, TRBV10-2, PMS2P4, MTO1, CMA1, ST8SIA2, TUBB6, CDCA8, DOK3, OSGIN2,
BUD31, BARX2, CCL24, TRPC7, ZSCAN32, PPY2P, TRAM2, RNF216, ZNF208, DNAJB12, SLC17A5, MRPS18A, CDK19, JPT2, DRC11, NRL, PIK3CB, PAX7, TPSG1, ZNF391, CCNI, IL11, IRF5, CDC14A, TBCE,
CCNB1, JRK, GGA2, DOCK6, AGAP2, ARHGAP11A, STMN1, CPNE6, ZNF358, DUX4L8, LOXL2, SMC4, KANSL3, ARPC2, CCSER2, TSR3, TMEM109, PDCL, DCHS1, IGHG1, RAB3D, SLC5A2, ATP9B, ZNF35, MED8
